Organism: Homo sapiens
Source: CM4AI KOLF21J CRISPRi Gene Perturbation Atlas, Harmonizome

Up-regulated genes (206):
ABCA13, ADAD1, AGR3, AGTR1, AHSG, ALOXE3, AMPD1, ANAPC4, ANKRD55, ANXA8, APOF, ASB17, AWAT1, BDNF, BHLHE40, C1orf53, CAPN12, CASC3, CASQ2, CCDC198, CCNO, CCR8, CD22, CEACAM8, CERS1,
CERS4, CES4A, CETN3, CFAP107, CFAP276, CFAP97D1, CHRM4, CLEC2A, CLEC4D, COPZ1, CREB3L1, CRISP1, CRYBB2, CXCR6, CYP4F8, CYP7A1, DAND5, DKK1, DMP1, DPYSL3, DRC1, EBF3, EDAR, EDN2, EEF2K,
ELL3, ERVV-1, F7, FAM246C, FFAR2, FOXL1, FRS3, GAB3, GALR2, GBP4, GFAP, GJD2, GPM6A, HABP2, HAVCR1, HBEGF, HCST, HES5, HLA-DPA1, HLX, HOPX, HORMAD1, HOXC4, HSPA8, HTR3D,
HTRA2, IDI2, IL17B, ISLR, KCNA4, KCNIP3, KDM4E, KIAA2012, KL, KLHL20, KRTAP10-7, LAMA4, LBX2, LCA5, LCN1, LGALS12, LIG3, LITAFD, LRRC71, LST1, MAD2L1BP, MBIP, MBOAT4, METTL21C, METTL4,
MGAT4B, MPL, MPP4, MTTP, MUC22, MYEOV, MYH13, NAT16, NCAPD2, NFKBIL1, NHLRC4, NLGN3, NMUR2, NPIPA5, NT5C1B, NYAP2, OIT3, OR10A4, OR11A1, OR2J3, OR4M2, OR52E5, ORAI2, P2RX2, PCDHA3,
PCDHA8, PCDHAC2, PDE7B, PDYN, PGR, PKP1, PLD6, PLIN1, PLIN5, PNMA5, PNMA8B, POLE, PPP1R27, PRKAA1, PROX1, PRRX1, PSG9, PTBP3, PTPMT1, RAB7B, RFX6, RHOF, RNASE9, RNF152, RNF183,
RNH1, RPS27, RSPH4A, SAA2, SAV1, SCGB1A1, SCIN, SCNN1B, SEC14L3, SEC22A, SERPINB9, SHC1, SI, SIGLEC7, SLC22A10, SLC22A7, SLC25A31, SLC46A3, SLC6A2, SLX1A, SMIM36, SMIM5, SMPD1, SOSTDC1, SPDYE8,
SPINK4, ST18, SULT1A4, TAS2R60, TBC1D28, TCN1, TEKTL1, TEX13D, TIPE2, TLE7, TLX2, TM4SF18, TMEM71, TNFRSF19, TP63, TSSK1B, TYR, UNC45B, UROC1, USP36, WDR93, WDSUB1, WIPF3, WNT16, XCL2,
ZBED6, ZCWPW2, ZNF547, ZNF596, ZNF679, ZNF736

Silenced gene: ABHD8
